Organism: Homo sapiens
Source: Harmonizome dataset LINCS L1000 CMAP Chemical Perturbation Consensus Signatures
Set type: small molecule perturbation
Association: gene-small molecule associations by differential expression of gene following small molecule perturbation
Measurement: gene expression by L1000 assay

Increased expression (209):
LCP2, PSG9, ADGRL2, DPP4, DFFA, TRIM10, DIPK1A, CDHR1, SEC31B, KCNJ14, GNL3L, ZBTB38, GREM1, RGS5, RCBTB2, ITGA4, FAIM, RHOH, DNAAF2, FAM193B, FUT8, MED13, KAT2A, TNFSF10, TCP10L,
RBPMS, ARHGDIB, TRPM3, DNAJC16, PPP2R5E, ZSWIM1, SKP1, SNTB1, ABHD17B, SCNN1G, ABCB1, SPN, IRF9, MFF, CD207, ECHDC2, IL17RA, LMO2, SPRY2, PRUNE2, MFHAS1, CD53, GLE1, ZNF665, FMO3,
LMOD1, ST6GALNAC2, CYP2R1, ARGLU1, TAF1, ADAMTSL3, PIBF1, CTNND1, ZNF576, AASDHPPT, FLT1, ARMC8, FASTKD1, TMEM260, MTCL1, SLC7A9, TBCE, DYNC1LI2, DYNC2I1, INPP5D, CCDC51, TMEM51, GYPC, RBM8A, NFASC,
EIF2D, PFKM, CXCR4, XAF1, ACAP1, MID1, RHOBTB3, RET, CD84, TASL, CDC27, THAP11, LARS1, EPN3, IFT38, ZNF12, BHMT, ZBTB7A, ABLIM1, METTL17, TEK, YARS2, ADAM19, NDUFAF4, PSG4,
CAPRIN2, LRRK1, NSUN5P1, TBC1D9B, ADAM10, ZNF271P, OR52A1, G6PC2, ERCC4, SLC2A9, SULF1, KIAA0319L, SLC17A3, UQCC1, ZNF611, POLR1B, TFEB, KCNJ12, ABCA1, LAS1L, MYL9, EDEM1, GATA3, SPRY4, PAXBP1,
CES3, TAAR3P, FGF1, SLF2, PTK2, TBC1D31, RIC8B, JCAD, PSG7, PTEN, EPN2, GUSBP3, MZB1, MAPK10, OAT, IL19, NPHS2, BMP7, TPI1, NTF3, LHPP, STUB1, TAS2R4, ALPK1, ATG10,
RITA1, FRY, OSM, NUP210, PTCD3, RAPGEF5, ITM2B, CDK6, SHBG, NIP7, PTCD2, MAPK14, ASB13, IFI44L, NUFIP1, HES1, TASOR, EHD3, PIGR, PARD3, P2RX5, EFR3B, AICDA, PLPP3, IRAK3,
SCARF1, GADD45B, ZP2, E2F4, ACYP1, MAP3K20, ZIC4, GVINP1, CYP11B1, PDPR, CIAPIN1, SPEN, GTF2F2, REXO2, PPP1R14D, CCND2, TSPAN12, KLF13, PMFBP1, FOXP3, DIS3, ERC1, KYAT1, RUFY3, ERG,
MINDY2, VWA8, FLI1, NT5M, IFIT3, EFEMP2, STEAP4, ATP5F1D, RAD52

Decreased expression (208):
MAD2L1BP, WIF1, PANK2, TIMM17B, ATP6V0B, SLCO5A1, SLC17A7, CCK, CIRBP, DPF1, UAP1, XPNPEP1, SNED1, DLL3, HNRNPDL, ADCY2, NADK, GLB1, MNT, CRIP2, GDAP1L1, PQBP1, ASCC1, TRIM27, MAGEL2,
FIP1L1, SLC35A2, FOXG1, SLC19A2, EGR4, PHKG2, SIDT2, BSN, CDK5R1, TMEM134, STUM, ZDHHC7, OXSR1, SCUBE2, RFPL1S, PDIA5, MLH1, MBNL1, MYL2, GSTM3, PLPPR1, NOL4, TOM1, TCAP, NRGN,
DUSP9, CKMT2, CTDSP2, PIP4K2C, MMP19, USP46, CA3, USP1, TPM3, KCNJ4, COMP, H2BC11, GREB1, ATAT1, MYOM1, NINJ1, GPKOW, PER2, LGALS8, HPCAL4, ARNT, IBSP, RGS2, GRB14, SERF2,
MTCH2, CLIC3, BUD23, COQ8A, SPATA2L, ORMDL2, KLHL7, CAMK2A, ZNF586, SCN3B, ATP6V1F, YIPF2, PPP4R4, FXYD7, ACP2, FUS, CAMKV, RNF5, EGR3, TMX4, KLRC3, ATP6AP1, CCT6B, CDK16, LYPD3,
PAPSS1, NANS, MNMIP1, APH1B, CELSR3, PMF1, PCDHGA9, COL17A1, COL2A1, TMBIM1, CYTH3, CFD, RPL10L, RAB27B, GSTM2, GYG2, IFNGR2, MIR22HG, LSAMP, TBC1D13, PJA1, ITCH, NUP93, TGFB3, TMEM127,
RBM4, COASY, PSMB1, APOD, ODC1, ING2, EGR2, KIAA0513, SLC7A11, EMP1, GNAI2, CYB561, TFRC, C1QL1, PTPRR, VKORC1, GTPBP2, MB, NELL2, CYRIB, CHMP6, ARF5, P2RY10, IGSF3, PYGO1,
FAM131B, TUBA3D, PPP1R2, RBM15, DLGAP1, GRIK5, GOSR1, KLF10, ACVR2A, SLC12A5, CLUL1, EXOSC7, NPTXR, RETREG3, VCPKMT, GABARAPL1, PPP1CA, CNKSR2, CDC73, BLTP3B, SLC25A44, EXOSC9, NAGK, TNNC1, CYB5R1,
ITGA10, MYH7, B4GALT2, GAA, LHFPL2, SLC11A2, ATP6V1A, ADIRF, GCC2, ATP6V0E1, KLHL36, PDGFB, PLIN1, FBXO22, SLC29A1, LCN1, PDCD4, ADCY1, MMP13, MYH2, WDR41, PLA2G1B, SSR2, GAPDHS, ALCAM,
PDE2A, PABPC3, CDS2, ARL4A, RAB5A, GABRA3, ZNF529, KLHDC4

Gene set: BRD-K20951097
